CPC008 HEPG2 6H-BRD-K02216544-10.0
Homo sapiens, Enrichr library LINCS L1000 Chem Pert

Set type: genes differentially expressed after treatment with a drug or compound
Resource: https://clue.io/

Up-regulated or higher (67):
PDIA5 GOLGA1 CLIC1 HLF ARHGAP28 CCL7 PPP2R5D EP400 TAPBPL ORC1 NALF2 CHI3L1 DNAI2 AKIRIN2-AS1 DTNA GPR173 B4GALT4 CDH4 HLTF C1QA FN1 CASP1 APOC1 RETREG2 ZNF16
TGM3 CHML APMAP CTRB2 HFE KCNAB1 CDC5L FCER2 CDC14B GPR176 ARRB2 PGRMC1 IL16 FOXN1 CCNC GNAS ENPP1 EBF2 LMO4 ARL4C CACNB1 ATG3 DSG2 CCND3 HUS1
CPNE6 EXT2 COX7C MVB12B ANKRA2 LDOC1 HEATR1 LAMA2 CA12 HLA-DRA BATF C11orf58 CASQ2 IFT81 FKBP15 ZBTB38 HSPG2

Down-regulated or lower (95):
AASS, ABR, ACAT1, ACOX3, ACTG1, ADNP, ADO, ALG12, APOOL, APPBP2, ARHGAP32, ARHGAP33, BABAM2, BCL7A, BMP15, C1RL, CACNA1G, CALM1, CAMSAP2, CASP3, CASP6, CCDC28B, CCL11, CD33, CDC45,
CDK5, CDK6, CLEC7A, COG7, COL4A3, COQ8A, CPEB1, CPNE6, CPT2, CREBZF, CYLC1, CYP4A11, DBH, DCT, DDR1, DDX3X, DNAH9, DNAI1, DR1, EEF1E1, EGFR, EHD3, EIF5A, EPB41L1, ETAA1,
ETFB, FAM13A, FOXF1, FOXO4, GATA3, GDPD5, GPER1, GRIN1, H2AC8, H3C8, HBB, HNRNPH2, ID4, IL1B, IPO13, IPO9, JADE2, KAT7, KCNF1, KHDRBS3, KRAS, LCOR, LSR, MBNL1, MTCL1,
NPEPL1, OXA1L, PKLR, PRR15L, PRY, PTPN13, RFX5, SGCB, SLC3A2, SPINK2, TFDP1, TRIB1, UBR5, VAPB, WASHC3, WASHC4, XPNPEP3, ZNF10, ZNF821, ZNF862
